Organism: Homo sapiens
Source: Enrichr library LINCS L1000 Chem Pert
Set type: genes differentially expressed after treatment with a drug or compound
Resource: https://clue.io/

Up-regulated or higher (18):
- AKR1C1 (aldo-keto reductase family 1 member C1)
- APEH (acylaminoacyl-peptide hydrolase)
- ART3 (ADP-ribosyltransferase 3 (inactive))
- ASMT (acetylserotonin O-methyltransferase)
- ATXN7L1 (ataxin 7 like 1)
- BABAM2 (BRISC and BRCA1 A complex member 2)
- CASP10 (caspase 10)
- CD80 (CD80 molecule)
- CEP104 (centrosomal protein 104)
- CLEC16A (C-type lectin domain containing 16A)
- DIAPH1 (diaphanous related formin 1)
- DVL2 (dishevelled segment polarity protein 2)
- FBXO11 (F-box protein 11)
- FKBP1A (FKBP prolyl isomerase 1A)
- OTOF (otoferlin)
- SFN (stratifin)
- TAFAZZIN (tafazzin, phospholipid-lysophospholipid transacylase)
- UBE3B (ubiquitin protein ligase E3B)

Down-regulated or lower (33):
- ACAA2 (acetyl-CoA acyltransferase 2)
- ADRA2B (adrenoceptor alpha 2B)
- ADRB2 (adrenoceptor beta 2)
- ADSS2 (adenylosuccinate synthase 2)
- AGPAT1 (1-acylglycerol-3-phosphate O-acyltransferase 1)
- ARHGEF18 (Rho/Rac guanine nucleotide exchange factor 18)
- ARID4B (AT-rich interaction domain 4B)
- ATP2B1 (ATPase plasma membrane Ca2+ transporting 1)
- CARD10 (caspase recruitment domain family member 10)
- CASP2 (caspase 2)
- CCDC15 (coiled-coil domain containing 15)
- COPS7B (COP9 signalosome subunit 7B)
- COPS8 (COP9 signalosome subunit 8)
- COPZ1 (coat protein complex I subunit zeta 1)
- CSTF1 (cleavage stimulation factor subunit 1)
- DDX27 (DEAD-box helicase 27)
- DDX28 (DEAD-box helicase 28)
- DENND3 (DENN domain containing 3)
- HTR2C (5-hydroxytryptamine receptor 2C)
- HTR3A (5-hydroxytryptamine receptor 3A)
- IGFBP1 (insulin like growth factor binding protein 1)
- IPO9 (importin 9)
- LOC100508797
- METRN (meteorin, glial cell differentiation regulator)
- MIA2 (MIA SH3 domain ER export factor 2)
- MTCL1 (microtubule crosslinking factor 1)
- NALF2 (NALCN channel auxiliary factor 2)
- NR4A3 (nuclear receptor subfamily 4 group A member 3)
- NRSN2 (neurensin 2)
- NRTN (neurturin)
- RAI14 (retinoic acid induced 14)
- RTN3 (reticulon 3)
- TMCO1 (transmembrane and coiled-coil domains 1)

Gene set: CPD001 MCF7 6H-adenosine 5'-monophosphate monohydrate-10.0
